CPC004 A375 6H-BRD-K36055864 (cycloheximide)-10.0
Homo sapiens, Enrichr library LINCS L1000 Chem Pert

Set type: genes differentially expressed after treatment with a drug or compound
Resource: https://clue.io/

Up-regulated or higher (121):
- BTN2A2 (butyrophilin subfamily 2 member A2)
- ASAP2 (ArfGAP with SH3 domain, ankyrin repeat and PH domain 2)
- DDX28 (DEAD-box helicase 28)
- EI24 (EI24 autophagy associated transmembrane protein)
- APPBP2 (amyloid beta precursor protein binding protein 2)
- FAM149B1 (family with sequence similarity 149 member B1)
- AKR1A1 (aldo-keto reductase family 1 member A1)
- NFIB (nuclear factor I B)
- HAVCR1 (hepatitis A virus cellular receptor 1)
- GAPDH (glyceraldehyde-3-phosphate dehydrogenase)
- ATRX (ATRX chromatin remodeler)
- CDKN2D (cyclin dependent kinase inhibitor 2D)
- LOX (lysyl oxidase)
- UTP14A (UTP14A small subunit processome component)
- MTCL1 (microtubule crosslinking factor 1)
- CHD8 (chromodomain helicase DNA binding protein 8)
- C1orf116 (chromosome 1 open reading frame 116)
- IFT81 (intraflagellar transport 81)
- PRCP (prolylcarboxypeptidase)
- NPTN (neuroplastin)
- CARMIL1 (capping protein regulator and myosin 1 linker 1)
- PPIL2 (peptidylprolyl isomerase like 2)
- ECH1 (enoyl-CoA hydratase 1)
- TOR1AIP1 (torsin 1A interacting protein 1)
- CHRNA3 (cholinergic receptor nicotinic alpha 3 subunit)
- H4C4 (H4 clustered histone 4)
- CCL18 (C-C motif chemokine ligand 18)
- ATP2B1 (ATPase plasma membrane Ca2+ transporting 1)
- RAB3GAP2 (RAB3 GTPase activating non-catalytic protein subunit 2)
- DKK3 (dickkopf Wnt signaling pathway inhibitor 3)
- RFC5 (replication factor C subunit 5)
- NPHP4 (nephrocystin 4)
- ACTL8 (actin like 8)
- AQP1 (aquaporin 1 (Colton blood group))
- INKA2 (inka box actin regulator 2)
- CCDC6 (coiled-coil domain containing 6)
- BAP1 (BRCA1 associated deubiquitinase 1)
- BCL7A (BAF chromatin remodeling complex subunit BCL7A)
- AMDHD2 (amidohydrolase domain containing 2)
- DYRK2 (dual specificity tyrosine phosphorylation regulated kinase 2)
- CCDC15 (coiled-coil domain containing 15)
- DTNA (dystrobrevin alpha)
- FBXO9 (F-box protein 9)
- NPR2 (natriuretic peptide receptor 2)
- ARHGEF3 (Rho guanine nucleotide exchange factor 3)
- AKT1 (AKT serine/threonine kinase 1)
- CCHCR1 (coiled-coil alpha-helical rod protein 1)
- CA4 (carbonic anhydrase 4)
- BCLAF1 (BCL2 associated transcription factor 1)
- ATP2C1 (ATPase secretory pathway Ca2+ transporting 1)
- JPT2 (Jupiter microtubule associated homolog 2)
- NALF1 (NALCN channel auxiliary factor 1)
- AURKA (aurora kinase A)
- DPT (dermatopontin)
- HLF (HLF transcription factor, PAR bZIP family member)
- ADGRL4 (adhesion G protein-coupled receptor L4)
- TM4SF1 (transmembrane 4 L six family member 1)
- TCERG1 (transcription elongation regulator 1)
- C11orf71 (chromosome 11 open reading frame 71)
- ATXN10 (ataxin 10)
- ALDH7A1 (aldehyde dehydrogenase 7 family member A1)
- CXCR5 (C-X-C motif chemokine receptor 5)
- ODR4 (odr-4 GPCR localization factor homolog)
- ARFGAP1 (ARF GTPase activating protein 1)
- CDC14B (cell division cycle 14B)
- CDC40 (cell division cycle 40)
- ELAC2 (elaC ribonuclease Z 2)
- EIF2B4 (eukaryotic translation initiation factor 2B subunit delta)
- SZRD1 (SUZ RNA binding domain containing 1)
- B9D2 (B9 domain containing 2)
- AKIRIN2-AS1
- ARHGAP28 (Rho GTPase activating protein 28)
- XBP1 (X-box binding protein 1)
- CCR9 (C-C motif chemokine receptor 9)
- BAG4 (BAG cochaperone 4)
- P4HA2 (prolyl 4-hydroxylase subunit alpha 2)
- ALDH3A1 (aldehyde dehydrogenase 3 family member A1)
- DNAAF2 (dynein axonemal assembly factor 2)
- CALU (calumenin)
- TAF1A (TATA-box binding protein associated factor, RNA polymerase I subunit A)
- POLE2 (DNA polymerase epsilon 2, accessory subunit)
- ZNF862 (zinc finger protein 862)
- F7 (coagulation factor VII)
- FAM174C (family with sequence similarity 174 member C)
- FGF5 (fibroblast growth factor 5)
- PDIA5 (protein disulfide isomerase family A member 5)
- EPB41L2 (erythrocyte membrane protein band 4.1 like 2)
- CA14 (carbonic anhydrase 14)
- GALNS (galactosamine (N-acetyl)-6-sulfatase)
- HEMK1 (HemK methyltransferase 1, mitochondrial release factors N(5)-glutamine)
- CCND2 (cyclin D2)
- CYTH1 (cytohesin 1)
- ADAMTS7 (ADAM metallopeptidase with thrombospondin type 1 motif 7)
- LRPAP1 (LDL receptor related protein associated protein 1)
- LSM14A (LSM14A mRNA processing body assembly factor)
- CGREF1 (cell growth regulator with EF-hand domain 1)
- H2BC4 (H2B clustered histone 4)
- SMNDC1 (survival motor neuron domain containing 1)
- BLVRB (biliverdin reductase B)
- HDAC6 (histone deacetylase 6)
- OTUB1 (OTU deubiquitinase, ubiquitin aldehyde binding 1)
- MARS1 (methionyl-tRNA synthetase 1)
- UBE2C (ubiquitin conjugating enzyme E2 C)
- ATP5F1D (ATP synthase F1 subunit delta)
- ASIC2 (acid sensing ion channel subunit 2)
- H1-2 (H1.2 linker histone, cluster member)
- SPEN (spen family transcriptional repressor)
- IL16 (interleukin 16)
- CCDC59 (coiled-coil domain containing 59)
- RAD50 (RAD50 double strand break repair protein)
- HGF (hepatocyte growth factor)
- AIRIM (AFG2 interacting ribosome maturation factor)
- CYP2A7 (cytochrome P450 family 2 subfamily A member 7)
- GPR107 (G protein-coupled receptor 107)
- AP2S1 (adaptor related protein complex 2 subunit sigma 1)
- ANKRA2 (ankyrin repeat family A member 2)
- ICOS (inducible T cell costimulator)
- CRIM1 (cysteine rich transmembrane BMP regulator 1)
- ATXN2L (ataxin 2 like)
- ATG9A (autophagy related 9A)
- RASA1 (RAS p21 protein activator 1)

Down-regulated or lower (93):
- GZMK (granzyme K)
- PMP22 (peripheral myelin protein 22)
- TRPV6 (transient receptor potential cation channel subfamily V member 6)
- MELK (maternal embryonic leucine zipper kinase)
- EPS8 (EGFR pathway substrate 8, signaling adaptor)
- FOXI1 (forkhead box I1)
- ZNF586 (zinc finger protein 586)
- CYP2E1 (cytochrome P450 family 2 subfamily E member 1)
- IMPG1 (interphotoreceptor matrix proteoglycan 1)
- KCNH6 (potassium voltage-gated channel subfamily H member 6)
- PSMB10 (proteasome 20S subunit beta 10)
- CLN3 (CLN3 lysosomal/endosomal transmembrane protein, battenin)
- CES2 (carboxylesterase 2)
- CDC45 (cell division cycle 45)
- HSPA13 (heat shock protein family A (Hsp70) member 13)
- DOCK6 (dedicator of cytokinesis 6)
- KCNK7 (potassium two pore domain channel subfamily K member 7)
- PPIA (peptidylprolyl isomerase A)
- KDSR (3-ketodihydrosphingosine reductase)
- IGHM (immunoglobulin heavy constant mu)
- KIF3B (kinesin family member 3B)
- GSDME (gasdermin E)
- FTSJ1 (FtsJ RNA 2'-O-methyltransferase 1)
- TADA3 (transcriptional adaptor 3)
- FOXO4 (forkhead box O4)
- FOXN1 (forkhead box N1)
- HFE (homeostatic iron regulator)
- FUT9 (fucosyltransferase 9)
- CRY2 (cryptochrome circadian regulator 2)
- EZR (ezrin)
- CLEC16A (C-type lectin domain containing 16A)
- AAGAB (alpha and gamma adaptin binding protein)
- CNNM3 (cyclin and CBS domain divalent metal cation transport mediator 3)
- AMT (aminomethyltransferase)
- HOXD10 (homeobox D10)
- FMO5 (flavin containing dimethylaniline monoxygenase 5)
- AKR1C3 (aldo-keto reductase family 1 member C3)
- ELK4 (ETS transcription factor ELK4)
- ABHD6 (abhydrolase domain containing 6, acylglycerol lipase)
- TMEM258 (transmembrane protein 258)
- GABRR2 (gamma-aminobutyric acid type A receptor subunit rho2)
- PTGER4 (prostaglandin E receptor 4)
- CSN3 (casein kappa)
- PRRC2A (proline rich coiled-coil 2A)
- EML3 (EMAP like 3)
- HADHA (hydroxyacyl-CoA dehydrogenase trifunctional multienzyme complex subunit alpha)
- COPB2 (coat protein complex I subunit beta 2)
- SNTB2 (syntrophin beta 2)
- IL17RC (interleukin 17 receptor C)
- CTSD (cathepsin D)
- BACE2 (beta-secretase 2)
- PCM1 (pericentriolar material 1)
- DNAJC4 (DnaJ heat shock protein family (Hsp40) member C4)
- EP300 (EP300 lysine acetyltransferase)
- CHD3 (chromodomain helicase DNA binding protein 3)
- CEP97 (centrosomal protein 97)
- DHRS2 (dehydrogenase/reductase 2)
- EGFR (epidermal growth factor receptor)
- INO80B (INO80 complex subunit B)
- CREB1 (cAMP responsive element binding protein 1)
- WDR26 (WD repeat domain 26)
- YBX3 (Y-box binding protein 3)
- ADO (2-aminoethanethiol dioxygenase)
- DICER1 (dicer 1, ribonuclease III)
- HSPH1 (heat shock protein family H (Hsp110) member 1)
- CENPC (centromere protein C)
- DBR1 (debranching RNA lariats 1)
- TRPM3 (transient receptor potential cation channel subfamily M member 3)
- CETN3 (centrin 3)
- ANKRD12 (ankyrin repeat domain 12)
- PTK2 (protein tyrosine kinase 2)
- S100A4 (S100 calcium binding protein A4)
- NPBWR2 (neuropeptides B and W receptor 2)
- PLPP1 (phospholipid phosphatase 1)
- AMZ2 (archaelysin family metallopeptidase 2)
- ARHGEF6 (Rac/Cdc42 guanine nucleotide exchange factor 6)
- CIB2 (calcium and integrin binding family member 2)
- DBP (D-box binding PAR bZIP transcription factor)
- ATP6V0C (ATPase H+ transporting V0 subunit c)
- CYP4F3 (cytochrome P450 family 4 subfamily F member 3)
- CD81 (CD81 molecule)
- ITM2B (integral membrane protein 2B)
- OGT (O-linked N-acetylglucosamine (GlcNAc) transferase)
- INPP4B (inositol polyphosphate-4-phosphatase type II B)
- GPER1 (G protein-coupled estrogen receptor 1)
- LIG3 (DNA ligase 3)
- CYP1A1 (cytochrome P450 family 1 subfamily A member 1)
- DCSTAMP (dendrocyte expressed seven transmembrane protein)
- DMAC2L (distal membrane arm assembly component 2 like)
- CAMK2G (calcium/calmodulin dependent protein kinase II gamma)
- CDC5L (cell division cycle 5 like)
- FKBP1A (FKBP prolyl isomerase 1A)
- AGPAT2 (1-acylglycerol-3-phosphate O-acyltransferase 2)
